Organism: Homo sapiens
Source: Harmonizome dataset CMAP Signatures of Differentially Expressed Genes for Small Molecules
Set type: small molecule perturbation
Association: gene-small molecule associations by differential expression of gene following small molecule perturbation
Measurement: gene expression by microarray

Increased expression (98):
- ADGRL1 (adhesion G protein-coupled receptor L1)
- AK5 (adenylate kinase 5)
- ALDH1B1 (aldehyde dehydrogenase 1 family member B1)
- ALDH6A1 (aldehyde dehydrogenase 6 family member A1)
- ANKRD1 (ankyrin repeat domain 1)
- ARID1A (AT-rich interaction domain 1A)
- BCL2 (BCL2 apoptosis regulator)
- BGN (biglycan)
- BMP7 (bone morphogenetic protein 7)
- CABIN1 (calcineurin binding protein 1)
- CD33 (CD33 molecule)
- CD4 (CD4 molecule)
- CD40 (CD40 molecule)
- CDC42 (cell division cycle 42)
- CDC42BPA (CDC42 binding protein kinase alpha)
- CEACAM7 (CEA cell adhesion molecule 7)
- CES2 (carboxylesterase 2)
- CHRDL1 (chordin like 1)
- CLDN18 (claudin 18)
- CNR2 (cannabinoid receptor 2)
- COPE (coat protein complex I subunit epsilon)
- CPNE7 (copine 7)
- CSHL1 (chorionic somatomammotropin hormone like 1)
- CSN3 (casein kappa)
- CYP2U1 (cytochrome P450 family 2 subfamily U member 1)
- DDN (dendrin)
- E2F4 (E2F transcription factor 4)
- EDA (ectodysplasin A)
- EGR1 (early growth response 1)
- EHF (ETS homologous factor)
- EMX1 (empty spiracles homeobox 1)
- FAAP100 (FA core complex associated protein 100)
- FYB1 (FYN binding protein 1)
- GNG3 (G protein subunit gamma 3)
- GNPTAB (N-acetylglucosamine-1-phosphate transferase subunits alpha and beta)
- GPSM3 (G protein signaling modulator 3)
- H4C5 (H4 clustered histone 5)
- HAO2 (hydroxyacid oxidase 2)
- HLCS (holocarboxylase synthetase)
- HLF (HLF transcription factor, PAR bZIP family member)
- ICA1 (islet cell autoantigen 1)
- IL17RA (interleukin 17 receptor A)
- IL6 (interleukin 6)
- JAG1 (jagged canonical Notch ligand 1)
- LDLRAD4 (low density lipoprotein receptor class A domain containing 4)
- LIG3 (DNA ligase 3)
- LMO2 (LIM domain only 2)
- MAF (MAF bZIP transcription factor)
- ME3 (malic enzyme 3)
- MFAP3 (microfibril associated protein 3)
- MPPE1 (metallophosphoesterase 1)
- NAGLU (N-acetyl-alpha-glucosaminidase)
- NFKBIL1 (NFKB inhibitor like 1)
- NKX3-2 (NK3 homeobox 2)
- NPC1L1 (NPC1 like intracellular cholesterol transporter 1)
- NPFFR1 (neuropeptide FF receptor 1)
- NRF1 (nuclear respiratory factor 1)
- NUDC (nuclear distribution C, dynein complex regulator)
- OCA2 (OCA2 melanosomal transmembrane protein)
- PAK4 (p21 (RAC1) activated kinase 4)
- PDIA2 (protein disulfide isomerase family A member 2)
- PDK3 (pyruvate dehydrogenase kinase 3)
- PHOX2A (paired like homeobox 2A)
- PODNL1 (podocan like 1)
- PPIL2 (peptidylprolyl isomerase like 2)
- PRR4 (proline rich 4)
- PSD4 (pleckstrin and Sec7 domain containing 4)
- PTCRA (pre T cell antigen receptor alpha)
- RAB11B (RAB11B, member RAS oncogene family)
- RAB27B (RAB27B, member RAS oncogene family)
- RAD52 (RAD52 DNA repair protein)
- RANBP1 (RAN binding protein 1)
- RASSF4 (Ras association domain family member 4)
- REEP1 (receptor accessory protein 1)
- RGS10 (regulator of G protein signaling 10)
- RIN3 (Ras and Rab interactor 3)
- ROM1 (retinal outer segment membrane protein 1)
- SEL1L (SEL1L adaptor subunit of SYVN1 ubiquitin ligase)
- SERHL2 (serine hydrolase like 2)
- SLC17A2 (solute carrier family 17 member 2)
- SLC1A7 (solute carrier family 1 member 7)
- SLC35C1 (solute carrier family 35 member C1)
- SND1-IT1 (SND1 intronic transcript 1)
- SOX4 (SRY-box transcription factor 4)
- SSX3 (SSX family member 3)
- SYDE1 (synapse defective Rho GTPase activating protein 1)
- TRIM14 (tripartite motif containing 14)
- UBQLN4 (ubiquilin 4)
- VAV2 (vav guanine nucleotide exchange factor 2)
- WHRN (whirlin)
- WNT3 (Wnt family member 3)
- XRCC4 (X-ray repair cross complementing 4)
- YIPF2 (Yip1 domain family member 2)
- ZCWPW1 (zinc finger CW-type and PWWP domain containing 1)
- ZNF205 (zinc finger protein 205)
- ZNF44 (zinc finger protein 44)
- ZNF471 (zinc finger protein 471)
- ZNF549 (zinc finger protein 549)

Decreased expression (98):
- IGFBP2 (insulin like growth factor binding protein 2)
- PEX13 (peroxisomal biogenesis factor 13)
- PHKG2 (phosphorylase kinase catalytic subunit gamma 2)
- SP140L (SP140 like nuclear body protein)
- MAP3K6 (mitogen-activated protein kinase kinase kinase 6)
- MSRA (methionine sulfoxide reductase A)
- RIN1 (Ras and Rab interactor 1)
- BRWD1 (bromodomain and WD repeat domain containing 1)
- ZNF623 (zinc finger protein 623)
- ETAA1 (ETAA1 activator of ATR kinase)
- H2AC13 (H2A clustered histone 13)
- H2AC14 (H2A clustered histone 14)
- GPALPP1 (GPALPP motifs containing 1)
- SYNE2 (spectrin repeat containing nuclear envelope protein 2)
- ALS2CL (ALS2 C-terminal like)
- ARHGEF28 (Rho guanine nucleotide exchange factor 28)
- LGR4 (leucine rich repeat containing G protein-coupled receptor 4)
- KIAA0513 (KIAA0513)
- ZNF671 (zinc finger protein 671)
- IREB2 (iron responsive element binding protein 2)
- SMIM8 (small integral membrane protein 8)
- CBX8 (chromobox 8)
- HSD17B14 (hydroxysteroid 17-beta dehydrogenase 14)
- DIXDC1 (DIX domain containing 1)
- ABHD17B (abhydrolase domain containing 17B, depalmitoylase)
- CLEC2B (C-type lectin domain family 2 member B)
- HELZ (helicase with zinc finger)
- NINJ1 (ninjurin 1)
- BLOC1S1 (biogenesis of lysosomal organelles complex 1 subunit 1)
- COQ6 (coenzyme Q6, monooxygenase)
- ACVR2B (activin A receptor type 2B)
- PNRC1 (proline rich nuclear receptor coactivator 1)
- ADAMTSL3 (ADAMTS like 3)
- VASP (vasodilator stimulated phosphoprotein)
- RAC3 (Rac family small GTPase 3)
- IKZF5 (IKAROS family zinc finger 5)
- RAB11FIP1 (RAB11 family interacting protein 1)
- SLC29A2 (solute carrier family 29 member 2)
- USP6 (ubiquitin specific peptidase 6)
- LHX6 (LIM homeobox 6)
- CAPN15 (calpain 15)
- MANEA (mannosidase endo-alpha)
- IFIT2 (interferon induced protein with tetratricopeptide repeats 2)
- SLC22A4 (solute carrier family 22 member 4)
- ELOVL4 (ELOVL fatty acid elongase 4)
- GFPT2 (glutamine--fructose-6-phosphate transaminase 2)
- SLC3A2 (solute carrier family 3 member 2)
- NUDT3 (nudix hydrolase 3)
- SETD6 (SET domain containing 6, protein lysine methyltransferase)
- F3 (coagulation factor III, tissue factor)
- JAM3 (junctional adhesion molecule 3)
- PAK3 (p21 (RAC1) activated kinase 3)
- NLK (nemo like kinase)
- DOCK1 (dedicator of cytokinesis 1)
- ELP6 (elongator acetyltransferase complex subunit 6)
- AEN (apoptosis enhancing nuclease)
- CUL9 (cullin 9)
- ARHGDIB (Rho GDP dissociation inhibitor beta)
- UEVLD (UEV and lactate/malate dehyrogenase domains)
- SLC1A3 (solute carrier family 1 member 3)
- BCKDHA (branched chain keto acid dehydrogenase E1 subunit alpha)
- TSKU (tsukushi, small leucine rich proteoglycan)
- ERN2 (endoplasmic reticulum to nucleus signaling 2)
- GPBP1L1 (GC-rich promoter binding protein 1 like 1)
- REEP4 (receptor accessory protein 4)
- POLR3D (RNA polymerase III subunit D)
- CLEC16A (C-type lectin domain containing 16A)
- C1orf159 (chromosome 1 open reading frame 159)
- PRMT7 (protein arginine methyltransferase 7)
- RNF170 (ring finger protein 170)
- SLC17A5 (solute carrier family 17 member 5)
- ARHGEF1 (Rho guanine nucleotide exchange factor 1)
- ACTR8 (actin related protein 8)
- SIX1 (SIX homeobox 1)
- NABP2 (nucleic acid binding protein 2)
- CA5BP1 (carbonic anhydrase 5B pseudogene 1)
- AKR1B1 (aldo-keto reductase family 1 member B)
- ADAMTS3 (ADAM metallopeptidase with thrombospondin type 1 motif 3)
- DAAM1 (dishevelled associated activator of morphogenesis 1)
- PHC1 (polyhomeotic homolog 1)
- ZNF408 (zinc finger protein 408)
- CCNE1 (cyclin E1)
- STEEP1 (STING1 ER exit protein 1)
- FAM50B (family with sequence similarity 50 member B)
- EFNA4 (ephrin A4)
- MITF (melanocyte inducing transcription factor)
- MEIS3P1 (Meis homeobox 3 pseudogene 1)
- USP5 (ubiquitin specific peptidase 5)
- STAC (SH3 and cysteine rich domain)
- CLIP4 (CAP-Gly domain containing linker protein family member 4)
- TMCC2 (transmembrane and coiled-coil domain family 2)
- MTNAP1 (mitochondrial nucleoid associated protein 1)
- BAHD1 (bromo adjacent homology domain containing 1)
- RNF25 (ring finger protein 25)
- EPPK1 (epiplakin 1)
- BBS7 (Bardet-Biedl syndrome 7)
- SLC25A40 (solute carrier family 25 member 40)
- FBXL2 (F-box and leucine rich repeat protein 2)

Gene list: tiapride-7362
